Organism: Homo sapiens
Source: Harmonizome dataset LINCS L1000 CMAP Chemical Perturbation Consensus Signatures
Set type: small molecule perturbation
Association: gene-small molecule associations by differential expression of gene following small molecule perturbation
Measurement: gene expression by L1000 assay

Increased expression (225):
UTP6 SERHL2 FMO5 PARP11 APLP2 SERPINB7 ATP6V0C COX8A AHSA1 PNP NCBP1 DAP3 ZNF365 KCNA2 C3orf52 DLX2 H2AC14 LOC202181 MANBA BZW2 ALK PRKAR2B PGC COQ6 UQCRH
RAB5IF RPL18 RMND5A H2AC13 CHIA MRPL18 OSER1 TAF12 BLVRB CST6 CA2 RPL12 BMPR2 BTRC SNTA1 HSD17B2 KITLG HPCAL1 GABRA2 ALDH3B2 ALDH2 ACTL8 CALML5 GNA14 ABHD3
ATAD5 HLA-DMA ABCA12 CDC6 SLC3A2 FCGRT KRTAP2-4 LIPF STYK1 ZNF557 RPL28 PTENP1 RNF114 KRT34 CTSE SERPINB2 HSPA5 CALU CCNK COL9A3 PON3 DNAJA1 FAR2 GAL TSPO
RASGRF1 H3C1 CDK5RAP1 POU2F3 ADIPOR1 RGS2 TNFSF9 ADTRP HEXB KMO ETFDH CALCOCO2 ACO1 IFI27 PVT1 POU3F1 PTP4A1 GUK1 PFDN2 RIGI EDF1 GABPB1 PARD6B DEF8 MAGOH
ATP6V1C1 NKX2-5 NRGN SEMA6D GALR3 KLHL18 SIRPB1 TIMM22 EMCN S100A14 FAU AMBN CIDEA ATG12 RABGGTB DCAF17 UBE2A ATP4B SS18L2 TENT5A ART1 BMP7 MYO1B CNNM4 RHOT1
ALOX15B LONRF3 AHCYL2 SCTR INSIG2 CHST8 COASY RNF185 ARL6IP1 GAD1 BIRC3 NFYA VKORC1 NDUFB4 COPS8 NUP58 PRKCB WIF1 RNF10 BANP PPP6C IRF8 AOC2 SMU1 SMPD3
POLR2L TSPAN3 GDF9 SLC49A3 ILKAP ISOC1 CD37 KLK5 DPEP2 FAM117A DGKE IFNA17 PDIA4 ETS1 NELL2 HSPE1 ATP6V0B PLEKHB2 ACAD8 BLCAP ZNF211 ITM2A CREG1 POLR2J SPCS1
NTSR2 SLC16A10 DPF1 STK32B KRCC1 FKBP1A WDR33 FEZ1 LMAN2L NDC1 TRHR RPL19 H2BC9 FBXO38 GRIA1 ITPRID2 ANO3 HMGN1 GKN1 ABHD5 ATP4A EXT1 SDS NTNG1 YKT6
SIGLEC6 ANG RHOA HMOX1 MIA CLDN18 CALCRL ARNT2 OGA PAX3 TRAF3IP3 EI24 YIPF1 HPGD CCT3 STT3A CD52 ELOVL4 MOB3B ACAT1 LINC03124 CCL23 TEX14 RALGAPB H1-4

Decreased expression (193):
SPAG7, AGL, APPBP2, CHD9, LRRC32, ANGPTL2, VPS13C, TRIM29, FAM50B, PFN2, KAT6B, FAIM, SLC27A3, TRIOBP, LY75, SCAF11, SINHCAF, TRIT1, APOL1, TP53BP1, GALNT1, MMP12, USP14, HES1, MOCS1,
SMYD2, LHPP, MPI, DENND5B, LDLRAD4, TNFRSF14, UCP2, H6PD, PTP4A3, SMARCD1, LYRM1, HMGN4, KRAS, OPA3, EVI5, FAAP24, GPSM2, MEIS1, PDGFRB, ZMYM3, CNKSR1, PELP1, DALRD3, VPS52, CTDSP1,
SFN, USP22, CCND1, GARRE1, TRIB2, SLC10A3, EBI3, SRBD1, BICC1, CELP, INTS3, DUSP22, PPP1R11, KRT17, PLCB4, ZBTB22, MID1, MPST, MAMLD1, DCUN1D1, TASP1, STS, SOBP, POLL, PLSCR4,
CPPED1, TGFB1I1, SMAD3, IL7, BICD1, IRF4, DST, CUEDC1, MAPK6, FAT2, GALNT2, PTPRCAP, APOBEC3F, YARS2, CDC42BPB, IGF1R, PEX14, MARCKS, DNM1L, ORAI3, RNF170, ATF1, ACKR3, BPTF, TMEM212,
MAN2A2, MAGEA3, CYP26B1, NPR1, ABHD14A, ANKRD6, IER3, APEX2, RABGGTA, PRPSAP2, EPS15, IKBKB, DDAH2, NOTCH3, MXRA8, KRT16, SREK1IP1, MYG1, CHN2, PAEP, MYLK, TMPRSS11D, ERBB2, MED13, TTC28,
SETBP1, CPSF4, EHBP1, SVIL, WNT2B, GTF3C2, MOK, AHI1, UBL4A, MYL6B, LIMA1, ZNF430, SLC26A2, SCARA3, TENM4, FZD1, PACS1, PPP4R1, GRAMD4, WSB1, MSH6, TSPAN12, SNX7, ZFHX3, SERPING1,
IL15RA, PSMD7, CCHCR1, RACGAP1, SARS2, PTPN9, ZNF423, FAM168A, EPB41L2, DIPK1A, FAM174C, FBN1, LCMT2, STEAP1B, MAP4K5, STAT6, PPP1CB, BABAM1, KLF12, PAOX, CRTC3, LIMS1, TFEB, PMF1, DPYSL3,
MC1R, DNALI1, GEMIN8, MYCL, ADAMTS5, HEG1, SPG11, DNAI2, C5orf15, TM7SF3, FADD, STAP2, FOXJ1, PLEKHA5, NUCKS1, KLF7, GJB1, FLOT1

Set: BRD-K71544970
